BRD-K86027709_-666_MCF7_24.0_h_10.0_um
Homo sapiens, Harmonizome dataset LINCS L1000 CMAP Signatures of Differentially Expressed Genes for Small Molecules

Set type: small molecule perturbation
Association: gene-small molecule associations by differential expression of gene following small molecule perturbation
Measurement: gene expression by L1000 assay

Increased expression (90):
- 1060P11.3
- ADGRE5 (adhesion G protein-coupled receptor E5)
- AKAP12 (A-kinase anchoring protein 12)
- AKR1C3 (aldo-keto reductase family 1 member C3)
- ALDOC (aldolase, fructose-bisphosphate C)
- C14orf132 (chromosome 14 open reading frame 132)
- CD163 (CD163 molecule)
- CD36 (CD36 molecule (CD36 blood group))
- CD55 (CD55 molecule (Cromer blood group))
- CDKN1A (cyclin dependent kinase inhibitor 1A)
- CEACAM6 (CEA cell adhesion molecule 6)
- CFD (complement factor D)
- CHI3L1 (chitinase 3 like 1)
- CLC (Charcot-Leyden crystal galectin)
- COL1A1 (collagen type I alpha 1 chain)
- CORO1A (coronin 1A)
- CSRP1 (cysteine and glycine rich protein 1)
- CTSL (cathepsin L)
- DDIT4 (DNA damage inducible transcript 4)
- EFEMP1 (EGF-like fibulin extracellular matrix protein 1)
- EFNA1 (ephrin A1)
- EPAS1 (endothelial PAS domain protein 1)
- F2RL1 (F2R like trypsin receptor 1)
- FCGBP (Fc gamma binding protein)
- FLNA (filamin A)
- FOXO4 (forkhead box O4)
- FSD1 (fibronectin type III and SPRY domain containing 1)
- FXYD6 (FXYD domain containing ion transport regulator 6)
- GABRE (gamma-aminobutyric acid type A receptor subunit epsilon)
- GBP2 (guanylate binding protein 2)
- GLRX (glutaredoxin)
- GPR161 (G protein-coupled receptor 161)
- HEPH (hephaestin)
- HMOX1 (heme oxygenase 1)
- ID4 (inhibitor of DNA binding 4)
- IFI27 (interferon alpha inducible protein 27)
- IFI44L (interferon induced protein 44 like)
- IFI6 (interferon alpha inducible protein 6)
- IFITM1 (interferon induced transmembrane protein 1)
- IGF2BP3 (insulin like growth factor 2 mRNA binding protein 3)
- IGFBP6 (insulin like growth factor binding protein 6)
- ISG15 (ISG15 ubiquitin like modifier)
- ISLR (immunoglobulin superfamily containing leucine rich repeat)
- JAG1 (jagged canonical Notch ligand 1)
- KDM5B (lysine demethylase 5B)
- LIMCH1 (LIM and calponin homology domains 1)
- LOXL2 (lysyl oxidase like 2)
- MFAP2 (microfibril associated protein 2)
- MMD (monocyte to macrophage differentiation associated)
- MSX1 (msh homeobox 1)
- MVP (major vault protein)
- MX1 (MX dynamin like GTPase 1)
- MYH11 (myosin heavy chain 11)
- NDRG1 (N-myc downstream regulated 1)
- OAS2 (2'-5'-oligoadenylate synthetase 2)
- PDGFRA (platelet derived growth factor receptor alpha)
- PLA2G2A (phospholipase A2 group IIA)
- POLD4 (DNA polymerase delta 4, accessory subunit)
- PPBP (pro-platelet basic protein)
- PROCR (protein C receptor)
- PYGL (glycogen phosphorylase L)
- RBP1 (retinol binding protein 1)
- RNASE1 (ribonuclease A family member 1, pancreatic)
- RNASE2 (ribonuclease A family member 2)
- RTN2 (reticulon 2)
- S100A4 (S100 calcium binding protein A4)
- S100A8 (S100 calcium binding protein A8)
- S100P (S100 calcium binding protein P)
- SAT1 (spermidine/spermine N1-acetyltransferase 1)
- SCD (stearoyl-CoA desaturase)
- SCGB1D2 (secretoglobin family 1D member 2)
- SCGB2A1 (secretoglobin family 2A member 1)
- SCPEP1 (serine carboxypeptidase 1)
- SFRP4 (secreted frizzled related protein 4)
- SLC11A2 (solute carrier family 11 member 2)
- SLC1A1 (solute carrier family 1 member 1)
- SLC2A6 (solute carrier family 2 member 6)
- SNAI2 (snail family transcriptional repressor 2)
- SOX4 (SRY-box transcription factor 4)
- SRGN (serglycin)
- SYT1 (synaptotagmin 1)
- TCF7L2 (transcription factor 7 like 2)
- TFPI (tissue factor pathway inhibitor)
- TMSB15A (thymosin beta 15A)
- TNNT1 (troponin T1, slow skeletal type)
- TRIM2 (tripartite motif containing 2)
- TWF2 (twinfilin actin binding protein 2)
- UBE2L6 (ubiquitin conjugating enzyme E2 L6)
- WLS (Wnt ligand secretion mediator)
- WNT5A (Wnt family member 5A)

Decreased expression (42):
- PCNA (proliferating cell nuclear antigen)
- ATF5 (activating transcription factor 5)
- ING3 (inhibitor of growth family member 3)
- SUV39H1 (SUV39H1 histone lysine methyltransferase)
- GINS2 (GINS complex subunit 2)
- TNFRSF11B (TNF receptor superfamily member 11b)
- SERPINB2 (serpin family B member 2)
- LIG1 (DNA ligase 1)
- MCM7 (minichromosome maintenance complex component 7)
- RFC3 (replication factor C subunit 3)
- GINS1 (GINS complex subunit 1)
- TYMS (thymidylate synthetase)
- KCNJ16 (potassium inwardly rectifying channel subfamily J member 16)
- CDC25A (cell division cycle 25A)
- KLK11 (kallikrein related peptidase 11)
- BRCA1 (BRCA1 DNA repair associated)
- CDC45 (cell division cycle 45)
- DUT (deoxyuridine triphosphatase)
- FANCI (FA complementation group I)
- TRIP13 (thyroid hormone receptor interactor 13)
- MAD2L1 (mitotic arrest deficient 2 like 1)
- PDCD2 (programmed cell death 2)
- CCNE2 (cyclin E2)
- ADI1 (acireductone dioxygenase 1)
- CCNA2 (cyclin A2)
- RFC2 (replication factor C subunit 2)
- KLK10 (kallikrein related peptidase 10)
- ODC1 (ornithine decarboxylase 1)
- NUP85 (nucleoporin 85)
- ICAM3 (intercellular adhesion molecule 3)
- LANCL2 (LanC like glutathione S-transferase 2)
- NME4 (NME/NM23 nucleoside diphosphate kinase 4)
- TP53 (tumor protein p53)
- MCM5 (minichromosome maintenance complex component 5)
- CENPU (centromere protein U)
- DCK (deoxycytidine kinase)
- PBK (PDZ binding kinase)
- PPIF (peptidylprolyl isomerase F)
- BBOX1 (gamma-butyrobetaine hydroxylase 1)
- TSPYL5 (TSPY like 5)
- RAD51 (RAD51 recombinase)
- MSMB (microseminoprotein beta)
